# megestrol-6468

Organism: Homo sapiens
Source: Harmonizome dataset CMAP Signatures of Differentially Expressed Genes for Small Molecules
Set type: small molecule perturbation
Association: gene-small molecule associations by differential expression of gene following small molecule perturbation
Measurement: gene expression by microarray

Increased expression (100):
SCAPER, SMAD3, APOBEC3A, TP53I11, ITGBL1, IRF4, GRM1, ZBTB44, ACE, FLJ22184, MAX, TRMT44, SPRR1A, ST6GALNAC5, SLC7A11, CREB5, THRB, KIF5A, ERAP1, OPCML, GNG13, GOLGA8A, GJD2, CAMKV, CLEC10A,
SDHD, FAIM2, FABP3, KIT, AGPAT2, VEGFD, PNPLA3, CADM4, ENG, SLC6A16, ALDOB, CIB2, IL2RG, SCN8A, TRD, WSCD1, CLIP2, GNRHR, TRIM2, SPTBN2, TPMT, KLF1, DLX2, FGF8, EPHB2,
FOLR1, PATJ, VPS13D, ARL4D, CRYAB, CNKSR2, ITIH2, EPYC, LILRP2, HLA-DOA, HCN2, TUBA3C, RNF122, PER1, FOSL2, RUNX1, EMID1, PDLIM3, YY2, GFAP, SLC6A6, GGTLC1, RIMS2, ATP6V0A2, AGER,
RAB11B, LAMA4, SH2D3A, SUGCT, GPLD1, GALNT3, SLC1A2, CNMD, C5AR1, DNAJB12, SAG, EGR3, DAPK1, ST6GAL1, MIER2, LY6G6C, PIDD1, FHL1, YIF1B, OPLAH, ACVRL1, ZSCAN2, ZNF551, SNCA, LTBP2

Decreased expression (97):
A4GALT, ALG12, ARHGEF26, BCL9, BPHL, C1orf115, C8ORF60, CABYR, CAPRIN2, CBR4, CD3D, CDKL3, CEL, CEP131, CHCHD3, CLIC2, CNR2, CRABP1, CRIP1, CYP26A1, DCLRE1A, DDIT3, DNAJA4, DNAJC12, DNAJC17,
DNAJC28, DTX4, EGFL7, ENTPD7, ERCC6, EXOC5, F3, FAAP24, GADD45G, GSTA4, GTF3C5, H1-5, H2AC15, HERC3, HP1BP3, HSPB6, HYAL2, HYI, ID1, IDI2-AS1, IFT81, IKZF5, INO80D, IPO8, KRT13,
MACO1, MAP3K2, METTL16, MICAL1, MXD3, NAALAD2, NECTIN3, NPIPB15, OPRPN, OR7E156P, OTUD3, PAIP2B, PBOV1, PCDHA9, PKD1L1-AS1, PLEKHO2, PMCHL1, PRDM14, PRSS50, RAB3IL1, RARS1, RELB, RNF19A, RNF25, SESN1,
SLC12A7, SLC17A5, STRA6, TESC, THNSL1, TMPRSS4, TOM1, TOP6BL, TRAPPC14, TRIM5, TTBK2, TTLL1, UBTD1, VAV1, WDR91, ZNF35, ZNF37BP, ZNF428, ZNF446, ZNF516, ZNF747, ZNF862
